Set: Berbamine (dihydrochloride)_Hs 766T
Species: Homo sapiens
Database: Harmonizome dataset Tahoe Therapeutics Tahoe 100M Perturbation Atlas
Description: Berbamine (dihydrochloride) perturbation in Hs 766T cell line (Tahoe Therapeutics)
Set type: drug perturbation
Association: gene-drug perturbation associations by differential expression of gene following drug perturbation
Measurement: gene expression by RNA-seq

Increased expression (100):
- PLEC (plectin)
- FLNB (filamin B)
- IL1RAPL1 (interleukin 1 receptor accessory protein like 1)
- TIMP3 (TIMP metallopeptidase inhibitor 3)
- PODXL (podocalyxin like)
- SLC35F3 (solute carrier family 35 member F3)
- ITGA6 (integrin subunit alpha 6)
- DPYD (dihydropyrimidine dehydrogenase)
- LAMA5 (laminin subunit alpha 5)
- MTSS1 (MTSS I-BAR domain containing 1)
- HSPG2 (heparan sulfate proteoglycan 2)
- LOC112694756 (uncharaterized LOC112694756)
- SULF1 (sulfatase 1)
- HIVEP3 (HIVEP zinc finger 3)
- KRT6A (keratin 6A)
- NCOR2 (nuclear receptor corepressor 2)
- ANO1 (anoctamin 1)
- FLNA (filamin A)
- CD55 (CD55 molecule (Cromer blood group))
- CEMIP (cell migration inducing hyaluronidase 1)
- MPRIP (myosin phosphatase Rho interacting protein)
- SLC6A6 (solute carrier family 6 member 6)
- GPRC5A (G protein-coupled receptor class C group 5 member A)
- PDLIM5 (PDZ and LIM domain 5)
- ZMIZ1 (zinc finger MIZ-type containing 1)
- MYH9 (myosin heavy chain 9)
- BLCAP (BLCAP apoptosis inducing factor)
- RASAL2 (RAS protein activator like 2)
- EPB41L1 (erythrocyte membrane protein band 4.1 like 1)
- ADAMTS6 (ADAM metallopeptidase with thrombospondin type 1 motif 6)
- DDX60L (DExD/H-box 60 like)
- TINAGL1 (tubulointerstitial nephritis antigen like 1)
- ACTN4 (actinin alpha 4)
- IGF2 (insulin like growth factor 2)
- HERC4 (HECT and RLD domain containing E3 ubiquitin protein ligase 4)
- MYOF (myoferlin)
- DOK5 (docking protein 5)
- MEGF6 (multiple EGF like domains 6)
- AKAP13 (A-kinase anchoring protein 13)
- BCL2L1 (BCL2 like 1)
- PALM2AKAP2 (PALM2 and AKAP2 fusion)
- DOCK5 (dedicator of cytokinesis 5)
- PALLD (palladin, cytoskeletal associated protein)
- AMOTL1 (angiomotin like 1)
- TSC22D1 (TSC22 domain family member 1)
- EGFR (epidermal growth factor receptor)
- ARHGAP23 (Rho GTPase activating protein 23)
- UTRN (utrophin)
- TGM2 (transglutaminase 2)
- HSD17B2 (hydroxysteroid 17-beta dehydrogenase 2)
- ITGA3 (integrin subunit alpha 3)
- COL17A1 (collagen type XVII alpha 1 chain)
- SLCO4A1 (solute carrier organic anion transporter family member 4A1)
- CMIP (c-Maf inducing protein)
- BCAR3 (BCAR3 adaptor protein, NSP family member)
- MSN (moesin)
- SLC45A4 (solute carrier family 45 member 4)
- KCNMA1 (potassium calcium-activated channel subfamily M alpha 1)
- ASAP2 (ArfGAP with SH3 domain, ankyrin repeat and PH domain 2)
- TNS4 (tensin 4)
- MBOAT2 (membrane bound glycerophospholipid O-acyltransferase 2)
- ITGB4 (integrin subunit beta 4)
- FOSL1 (FOS like 1, AP-1 transcription factor subunit)
- HELZ2 (helicase with zinc finger 2)
- PYGL (glycogen phosphorylase L)
- MUC5AC (mucin 5AC, oligomeric mucus/gel-forming)
- EFHD2 (EF-hand domain family member D2)
- EIF4H (eukaryotic translation initiation factor 4H)
- PLXNA2 (plexin A2)
- F3 (coagulation factor III, tissue factor)
- RAD51B (RAD51 paralog B)
- RIN2 (Ras and Rab interactor 2)
- MYO10 (myosin X)
- MEF2A (myocyte enhancer factor 2A)
- EPHA2 (EPH receptor A2)
- GRK5 (G protein-coupled receptor kinase 5)
- GNPDA1 (glucosamine-6-phosphate deaminase 1)
- DDX60 (DExD/H-box helicase 60)
- FUT8 (fucosyltransferase 8)
- CSMD2 (CUB and Sushi multiple domains 2)
- MECOM (MDS1 and EVI1 complex locus)
- FLG (filaggrin)
- SOX7 (SRY-box transcription factor 7)
- EFNA5 (ephrin A5)
- RCOR1 (REST corepressor 1)
- SIPA1L3 (signal induced proliferation associated 1 like 3)
- SULF2 (sulfatase 2)
- DPYSL2 (dihydropyrimidinase like 2)
- NRG1 (neuregulin 1)
- CAPRIN2 (caprin family member 2)
- ATP2B4 (ATPase plasma membrane Ca2+ transporting 4)
- PLAT (plasminogen activator, tissue type)
- NIBAN2 (niban apoptosis regulator 2)
- HMGA2 (high mobility group AT-hook 2)
- CYRIB (CYFIP related Rac1 interactor B)
- RPL3 (ribosomal protein L3)
- FOXO1 (forkhead box O1)
- CEP250 (centrosomal protein 250)
- VCL (vinculin)
- PCDH1 (protocadherin 1)

Decreased expression (100):
GAPDH, NAMPT, ANXA1, CLU, TMSB10, GARS1, HSPA5, MT2A, PTMA, RBM39, RPS21, TPT1, SCD, EIF2S2, SQSTM1, GOLGA4, KRT17, TNFRSF10B, TOP1, H1-0, IARS1, CANX, KDM3A, DLG1, FNDC3B,
OGA, SLC5A3, RPS6, HSP90B1, HSPA9, RICTOR, FTH1, MBNL2, TMSB4X, PGK1, RPS8, RPLP1, CARS1, ENO1, YBX3, RPS13, HLA-B, IRF2BP2, COPB1, PHLDB2, IFI16, QKI, VEGFA, EPRS1, SQLE,
STC1, ARL6IP1, RPLP2, SDC4, NPM1, RLF, YWHAB, PPDPF, ITCH, SLC38A1, RB1CC1, EIF1, TAF1D, WASF2, RPL5, RPS19, RPS27A, PNRC1, NAP1L1, ARFGEF2, COG5, CD44, RPS24, IER3, ATF4,
ASPH, LRRC49, RPL32, RPL8, SUCO, FTL, SF3B2, DSCAM, BHLHE40, UBE2H, S100A10, NDRG1, YARS1, LDHA, MXI1, RPL12, KMT2E, CCNL1, ABTB2, ARID4B, PTPN14, TAX1BP1, ZFR, RSL1D1, RPL19
